Organism: Homo sapiens
Source: Enrichr library L1000 Kinase and GPCR Perturbations
Set type: genes differentially expressed after knockdown, knockout, mutation or overexpression of the named gene
Resource: https://clue.io/

Up-regulated or higher (300):
ABCG1, ABCG5, ACOX1, ACTA1, ADAMTS5, AJAP1, AKR7A2, AKR7A3, ALMS1, ALOX15B, AMBN, AMELY, ANKRD36, ANKS1B, AQP6, ART4, ASIC3, ASMT, ATP5F1A, BFSP1, BIRC5, BMP6, BMP8A, BMPR1A, BUD31,
C22orf46P, C4BPB, C8A, CABIN1, CADPS2, CALD1, CALU, CARM1, CBX8, CC2D1A, CCDC181, CCL16, CCR6, CCZ1B, CD28, CDHR5, CDK13, CDK5R2, CFAP410, CHD7, CHRNB2, CLEC3B, CNNM2, COBL, COPG1,
COQ6, COX7A2, CPEB3, CPN1, CPN2, CPPED1, CUL7, CXXC1, CYP20A1, CYP2A7P1, CYP4F2, DBP, DCAF13, DENND5B, DNM2, DNPEP, DOC2A, DOCK2, DRD4, DUSP22, EEF1A1, EEF1G, EHMT1, EIF5A, EPB41L4A-DT,
F13B, F2, F2RL3, FAABTP, FAM120C, FAM184A, FAM89B, FASTK, FASTKD4, FGF17, FJX1, FKBP8, FLJ21369, FNBP4, FOXB1, FOXD1, FOXL1, FUT3, FXYD7, GADD45GIP1, GAS2, GCN1, GDPD5, GEMIN7, GMPPA,
GNPAT, GOLGA2, GOLGA4, GOLPH3, GRAMD1B, GTF3C1, GTF3C2, H1-4, H2AC17, H2BC15, H2BC3, H4C2, HADHB, HCN2, HIP1R, HLTF, HNF4A, HNF4G, HOMER1, HRC, HS3ST3B1, HTR2C, HTR5A, HYAL3, IBA57,
IFI44, IFNA6, IFT88, IL3, IL4, IRF2BP1, IRF3, KBTBD4, KCND2, KCNK12, KIAA0319L, LBX1, LOC100130331, LOC100130741, LRAT, LRRC19, LUZP2, MADD, MAGI1, MAPKAPK5-AS1, MBL1P, MCF2, MED24, MOCS3, MRPS11,
MTRF1L, MXD4, MYBPC3, MYCT1, MYH15, MYH8, MYT1, MZF1, NAALADL1, NACA2, NAGPA, NDUFB7, NEU2, NEURL1, NFE2L2, NINL, NME3, NONO, NRG2, NUP155, NXF2, OGT, OTUB1, P2RX3, P2RX5,
PABPC3, PADI4, PAPOLG, PCDHA2, PECR, PHAF1, PIN1P1, PIPOX, PKD1, PLCD1, PLCE1, PLCH1, PMS2P2, POM121, POM121L9P, PPP4R4, PPY2P, PRKCG, PTGES2, PURA, RAD51B, RAPSN, RASGRP2, RBBP9, RBFA,
RBM4B, RCAN3, RENBP, REV3L, RGS11, RHBDL1, ROS1, RPL13A, RPL21, RPL23A, RPL27, RPL30, RPL37A, RPL7A, RPL9, RPLP1, RPS10, RPS12, RPS13, RPS19, RPS23, RPS29, RPS4X, RYR3, S1PR1,
SACK1E, SARDH, SCARB1, SCIN, SCTR, SDHD, SELPLG, SEMA3D, SFI1, SHISAL1, SLC13A2, SLC1A6, SLC22A3, SLC49A3, SMAD6, SMIM14, SNAP91, SNORA21, SNX29P2, SPATA31C2, SPI1, SPP2, SPTBN2, SRI, SSR2,
SULT1B1, SYNPO2L, TBC1D22B, TBX6, TCF12, TDRD1, TDRD7, TEDAR, TGFBRAP1, TIMM23, TMEM214, TMEM94, TNP1, TPGS2, TPT1, TPTE, TRAT1, TRIM31, TRIM46, TRIM9, TRMT9B, TTC3, TTLL5, TUBB7P, UGGT1,
UQCR10, USP53, VCX2, VIL1, WDR25, WDR74, WIZ, WSB1, XYLB, YPEL1, ZBTB5, ZC2HC1C, ZFP69B, ZFPL1, ZIC4, ZNF133, ZNF155, ZNF224, ZNF324B, ZNF334, ZNF384, ZNF391, ZNF408, ZNF492, ZSCAN12

Down-regulated or lower (300):
AAK1, ABCC2, ABHD18, ABHD3, ACAP2, ADAM20, ADAT1, ADD2, ALS2CL, ANG, ANKLE2, ANKRD13C-DT, AP2A2, APTX, ARAP3, ARF6, ARIH2, ART3, ASB1, ATP2B4, ATP6V0A2, ATP6V1G2, ATXN2, B4GALNT1, BAIAP2L2,
BBS7, BCL2L13, BDNF, BSN, CBX5, CCDC30, CCL5, CD63, CD68, CDH8, CDK11A, CELA2A, CHCHD3, CHRDL1, CHRNA6, CLDN16, CLEC4E, CLIP1, CLTB, COQ2, CPA4, CRLF2, CYB5R1, DAPK2, DAPP1,
DDX19A, DENND4C, DENND5A, DGCR11, DKK2, DNMT3L, DOCK5, DPY19L4, DUS4L, DUSP3, DYNC1LI1, DZANK1, EDDM3B, ELL2, EOGT, EPHA5, EPS15L1, EPYC, ERAP1, EXOSC7, EXPH5, FAF2, FAM131A, FAM193B, FAM66D,
FAS, FECH, FILIP1L, FIP1L1, FLJ20712, FMR1, FN1, FOXRED2, GAB1, GABARAPL2, GADD45B, GAL3ST4, GFOD1, GLRX2, GMEB2, GMNN, GOLGA3, GPR107, GTPBP2, GTPBP3, GZMK, HERC3, HIRIP3, HIVEP3, HLA-DRB6,
HSPA12A, HSPBAP1, HUS1, IDS, IKZF2, IL22, IL2RB, ILKAP, IP6K1, IQSEC3, ITGAE, ITSN1, JAK2, KBTBD2, KCNJ14, KCNMB2, KCNMB3, KHDC1L, KIR2DL5A, KLHL2, KLHL4, KLK11, KRT36, KRT5, KSR1,
L2HGDH, LGALS1, LINC00652, LOC100134713, LPAR3, LRRK1, LYN, LYZ, MAFK, MAGEB1, MBNL2, MBTPS2, MCPH1, MED15, MELTF, MINDY2, MIPEP, MITF, MLXIP, MOGAT2, MPL, MRPL34, N4BP3, NAA11, NAA16,
NABP1, NCKIPSD, NECAP2, NEMF, NEUROD4, NFS1, NHLH1, NMT1, NOL9, NOP16, NTRK3, NUDT6, NUP54, NVL, OR1A1, OR1F2P, OR1G1, OR52A1, OR5I1, ORC5, OSBPL10, OTUD4, OXR1, P2RX4, PARVA,
PF4V1, PFDN2, PHLDA1, PHLDA2, PIAS1, PIGL, PIP5K1C, PISD, PLK4, PLPP1, POPDC2, PPP1R12B, PRAMEF11, PRKAB2, PSG11, PSG9, PSMB2, PSMD11, PSMD2, PSME2, PSME4, PTCD1, PTPN11, PTPN9, PUM3,
PXDN, RAB3GAP2, RABL3, RAD54L2, RAN, RASA1, RBM19, RFPL2, RFPL3, RGCC, RHBDD3, RNF111, RNF122, RORB, RPE, RRH, SCARB2, SCMH1, SELENOT, SEMA4F, SERPINF1, SH3PXD2A, SH3TC2, SHOX2, SIRPG,
SLC13A4, SLC17A7, SLC1A5, SLC25A14, SLC39A9, SLC6A5, SLC7A2, SLC7A8, SMAD9, SMC5, SMG8, SMPD1, SNAP23, SNHG20, SNUPN, SP4, SRCAP, ST3GAL2, STARD8, STOML1, STUM, STXBP3, STYXL1, SUN2, TAF6,
TFDP2, TFRC, THUMPD1, THUMPD2, TIMM44, TIPRL, TMA16, TMEM40, TMEM41B, TMEM53, TMEM59L, TMOD1, TMPRSS5, TPST2, TRA2B, TRAF3IP3, TRAPPC8, TRD, TRIM10, TRIM23, TRIP11, TSPAN15, TSPO2, TTC23, TTC4,
TTI2, TUBA1A, UBE2O, UBOX5, UBP1, UBXN4, UQCR11, URB1, USP21, USP32, USP34, VAMP4, VEGFC, VPS13D, VPS52, VRK2, VSIG10, XRCC4, XYLT1, YY2, ZFAND5, ZKSCAN3, ZMYM6, ZNF318, ZSWIM1

Gene list: CCRL2 knockdown 96h HEPG2
